CPC019 MCF7 24H-BRD-K81927853-10.0
Homo sapiens, Enrichr library LINCS L1000 Chem Pert

Set type: genes differentially expressed after treatment with a drug or compound
Resource: https://clue.io/

Up-regulated or higher (53):
ABCA5, ABCA6, ABCF2, ACSBG1, ACTL7A, ADH5, AGRN, AKT3, ANKRD12, APOE, ARHGAP19, ARID1A, ATP2B3, ATP6V0A1, BIRC3, BNIP3, BTF3P11, CAPRIN1, CASKIN2, CCDC144A, CD81, CLN3, DICER1, DKFZP434A062, DPT,
DTX2, EP300, FRMPD4, GPD2, GTPBP8, HIC2, ID4, IDH2, INO80B, ITGB4, JAG2, KAT8, KIF22, KLHL26, LPCAT4, MRPL15, MTCL1, NR0B1, NR0B2, NR3C1, NTRK2, PECR, PLS1, PPP2R5D, PRR14,
PTPRC, RELB, TM4SF1

Down-regulated or lower (14):
- DIPK2B (divergent protein kinase domain 2B)
- ZXDB (zinc finger X-linked duplicated B)
- PTPN21 (protein tyrosine phosphatase non-receptor type 21)
- ATP9A (ATPase phospholipid transporting 9A)
- CLTB (clathrin light chain B)
- BABAM2 (BRISC and BRCA1 A complex member 2)
- CCDC93 (CCC complex scaffolding subunit CCDC93)
- FBN1 (fibrillin 1)
- ATP2A3 (ATPase sarcoplasmic/endoplasmic reticulum Ca2+ transporting 3)
- ERBB3 (erb-b2 receptor tyrosine kinase 3)
- ZXDC (ZXD family zinc finger C)
- GNAS (GNAS complex locus)
- AURKA (aurora kinase A)
- BCL6 (BCL6 transcription repressor)
